Organism: Homo sapiens
Source: CM4AI KOLF21J CRISPRi Gene Perturbation Atlas, Harmonizome

Up-regulated genes (646):
DMAC2, GNA15, PFKL, LRRC3, ZNF70, RAB9A, NDUFA9, TMEM101, SBF2, GORASP1, TMEM184A, TBX15, GRIN2C, ADM5, MINDY2, TEX30, RDH16, MAPKBP1, ATRN, NAA11, SIAE, ZNF677, SULT1A2, SDF2, IL11,
DPY19L2, HYI, SDF2L1, MROH6, TMCC2, HPGD, OR4D1, HIPK2, DOK5, AJAP1, CFAP418, CSMD1, MRPL17, CFAP161, IKZF2, SRBD1, KCNS3, CD38, VTA1, PPT2, TIPARP, FRMPD1, AMBP, EAPP, NAA20,
SEC63, HDDC2, ZNF707, CLPSL2, DDX21, KRT86, COL11A2, CIAO1, SLC25A13, DPH3, ZCCHC2, ASIP, DOCK2, GLT8D2, LRRTM1, PSMC3, PCDHGA1, ASPA, PTRH1, PNMA8B, HAUS6, KNL1, RYR1, CPT2, EIF6,
CDH20, GSE1, FBXL16, PTPRR, PPP1R13L, ZNF512B, FAAH, GDF3, SYNPO2L, PABPC1L2B, ZNF304, SLC39A11, COL4A3, PMP22, C1orf210, SIRT2, BCAS4, P2RY2, UBIAD1, DNAJB2, AKAP6, MUC13, MRPL41, QTGAL, CMKLR1,
C7orf25, SPATA17, C11orf52, TMEM45A, SH3D19, NAT9, AIFM2, SKIC2, WLS, RTRAF, WNK3, LINGO2, TBX22, SLC25A14, OR2F1, NUDCD2, RAPGEF4, FAM117A, F8A1, NLGN4X, TMEM164, PCGF6, RBPMS, CXCL1, RASSF10,
PMS2, PRR5L, ERC1, TBCCD1, GREB1, NOD2, ZDHHC21, WDR31, CSRNP1, MYL7, PRAM1, RGPD8, BAK1, CCDC172, ALS2CL, LGALS9, ZNF563, TBC1D8, GRAMD2A, TAF2, ARHGAP30, SLC10A1, LRRC55, POLK, CDH6,
DLG4, TRIM69, APBA3, SPATA24, ELMOD2, HSPB8, TMEM86B, CD53, GSG1, SH3KBP1, DNAJC28, HSPA12B, MAP1LC3A, AGBL4, SFRP5, C2CD2L, NME4, SYPL1, ADAMTS4, ZBTB26, C7orf78, TIMP3, SLC29A3, TCF25, EFCC1,
SCARB2, FANCB, TRIM74, TMEM213, GLIPR1L2, ZNF843, CACNA1I, ABO, GMIP, ENAH, ZNG1C, METTL23, PYCR3, MARCKS, TSPAN31, THAP11, SHROOM4, GPSM3, IL27RA, ALG8, CCDC88B, CCDC85B, CBX5, MATK, RET,
SLC1A2, LDB3, LRATD1, EFTUD2, NRN1L, C6orf120, ATP6V1F, OPLAH, CLDN11, FAAH2, ARHGDIG, XRN2, MROH7, GSTM4, LCLAT1, H2AC7, SLC7A7, CCDC3, CRPPA, ZSCAN22, H2BC12, TIMM17B, GORAB, BMI1, NUMBL,
RFXANK, CSMD3, WDR48, PCDHGA12, ARK2C, AMOT, DLGAP1, PLEKHG3, TMEM191C, RPL19, OVOL1, NELL1, ZNF483, NAP1L3, NUAK2, SYNCRIP, MEOX2, SETDB2, PIGM, CHIC1, EPSTI1, ST7, RBM7, GJC1, CNOT6L,
OAF, ITGAV, PHF20, AHCYL1, DNAJC19, PBOV1, SYT13, ZSCAN10, ABCC1, TAC4, ZFP82, IPPK, MUC19, ANKFY1, GFPT2, CAPN12, KARS1, ELL3, APOBEC3D, CDK8, TBX19, CYP46A1, MAPK8IP2, PCDHB4, CX3CL1,
MTFP1, SEMA3A, ARHGEF28, RHBDL3, CLDN15, SULT2B1, GDF5, TSPAN1, DLGAP4, UBAP1, RUNDC3A, CCDC85C, EML4, CCDC88C, SLC2A4, S100Z, BANP, MSH5, UAP1L1, PLPPR5, FHDC1, GYPC, CELA2B, TLE1, CEP290,
RAVER1, VWF, HDAC11, BRICD5, KIAA0513, CRTAM, DTD1, INTS10, ZNF764, CEACAM19, SSR3, PANK2, POP1, ZDHHC17, PHACTR2, B3GAT1, AGTPBP1, LMLN, SUZ12, EPHX2, C6orf47, PSMG4, HTR2B, MEX3A, CFAP263,
ISL1, SYDE1, PATZ1, ARHGEF18, EDNRA, SAYSD1, TRPV2, ZIC1, TMEM236, SBK2, SERPINI2, ARMC12, ZNF541, ANO3, CTBP1, ZNF736, MYH2, PAK4, KLHL6, EID3, NPIPB11, SMYD5, GOLGA6L10, ALG6, PUS7,
MDN1, E4F1, RPL4, SMAD6, ELFN1, ACAA1, DXO, ATP6V1C1, BNIP5, EVI2B, NDUFA10, ENY2, NAT2, CNDP1, GDPGP1, DNAJC9, RUMY2, FLNB, RIPOR1, ZNF205, TEX22, DTX2, TGFBR2, ZNF37A, ZNF76,
ELOVL2, HSF2BP, CIMAP2, CPNE7, KLHDC7B, FYB2, B3GLCT, SMARCA2, ZNF180, RNF130, HYPK, RAP1GAP, LRRN1, TRIM26, ZCRB1, PLPPR2, RASGEF1C, TRPC4, PEX12, RBBP6, MRPL24, RAP2C, KAT2A, B4GALT2, ALDH3A2,
SOCS3, APLN, LCN12, CFAP144, DNAJB6, STK35, ATP5PF, BYSL, ARMCX6, ASB18, TONSL, LCA5L, LMNA, ALKBH6, ZNF695, RNPEPL1, ACSF2, PACRG, IL18, GNB1, TBC1D2, F3, TYW2, JAG2, AKAP1,
MTCL3, COL4A2, CDKL4, NOP9, CNTNAP2, ZNF841, RTF1, IDO1, METTL13, MECP2, MYDGF, ZBTB22, PURB, TMEM185B, ZNF443, RHD, SPMIP9, TBL2, SRGAP2C, ZBTB44, PAAF1, CNBD1, FRZB, ANKRD24, B3GNT9,
PCDHA4, ELOVL6, RABEPK, LKAAEAR1, MATN4, BEST4, RBM4, SNTN, ABHD17A, ABTB3, KANK3, OPRM1, MRPL9, HECTD3, BDNF, P2RY13, CACNG8, FIBP, RAB3IL1, ANKRD35, AXL, SCO2, MRPS12, GSTM3, QRICH2,
GNAQ, USO1, NPIPA9, ADPRS, NICN1, FAM78A, HPX, H2AC11, GALNT16, SLC10A4, RSPRY1, SPINDOC, NBPF12, ANKDD1A, PLIN4, CFAP300, GNAL, GRAMD1C, VSTM2L, FGF18, LRRFIP1, MPND, BCOR, USP4, B3GNT3,
PIGH, ATP6V0A4, SPAG4, INAFM1, PTPN4, SYT15B, SHD, BID, OPTC, BIN3, ADAM12, SLC9A2, EYA1, NPIPB12, RNF7, TEP1, ADAMTS18, ZNF440, TMEM154, ITGB1, SLC12A7, CDCP2, H2BC15, TTPA, MCF2,
ARHGEF17, XPO5, ARID5A, DRC9, SLC9B2, IQCE, ASIC1, OPCML, TMEFF2, ZDHHC7, NAE1, AQP4, NPIPB4, MTPAP, PITPNB, VEGFC, ZFP69, ABHD17B, CNTNAP3B, ADIPOR1, KRTAP5-11, FA2H, ZNF112, SPDL1, A4GALT,
GRIK5, DMAC1, LSAMP, KXD1, CSNK1G3, GAREM2, ZNF880, MFSD1, UNC5CL, RCCD1, IMPA2, DCAKD, SLC37A3, H6PD, NOP16, NLRC5, TNFSF13B, ADGRV1, DVL3, MAN2B2, APBA1, ITGB3BP, RGS19, RIPOR2, RAP1GAP2,
VSTM1, CCDC110, CHN1, IWS1, SNX12, KCNMB2, NPIPB7, MAEL, CATSPERB, CNTNAP5, TMEM179, WNK1, ORMDL1, SPATA7, SLC19A3, DCAF10, PKD1L1, PTK6, NTN4, TOR2A, MORF4L1, RBM47, MYCBP, MAP6D1, KCNN4,
PAXBP1, CRTC2, RAB42, PIWIL2, PPARD, ISCA1, PPIL6, KIF5A, HIBADH, CPN1, HIF1AN, VARS1, AFG2A, KCNG3, SKA1, S1PR2, ECT2, VPS26A, DCDC2C, C1QL1, TUBD1, HERC2, ZNF182, ALKAL2, TLN1,
DGKQ, GDPD5, IFT70A, RPGRIP1, EMILIN1, ARPC5L, CES2, CIP2A, NAA16, NECAB3, FYCO1, PRKCE, FBXO25, RNASE1, IFITM10, TNFRSF13C, CLSPN, ACAP1, PPP3CA, PROX1, SCRT2

Silenced gene: TUBA1B
